Silenced gene: ZBTB9
Species: Homo sapiens
Database: CM4AI KOLF21J CRISPRi Gene Perturbation Atlas, Harmonizome

Up-regulated genes (216):
AADACL4, ABRA, ACTB, ADAMTS8, ADGRA1, ADGRF5, AKAP3, ALDOA, AMER2, ANKRD61, APOA1, APOBEC1, ARL8B, ART4, ASDURF, ASIC3, ATP13A4, C11orf52, C11orf91, C1orf162, C1QL3, C20orf144, C22orf31, CATSPER3, CCPG1,
CCR9, CD209, CELA2A, CEMP1, CEPT1, CFAP54, CGB3, CIMAP1D, CIMIP2A, CLDN18, CPB2, CTSC, CYP27C1, CYP7B1, DDX25, DGAT2L6, DHX9, DOK7, DSTN, DUSP2, ECH1, EDN1, EFCC1, EGLN3, ENPP3,
ERAP2, ERLN, ERVFRD-1, ETV2, FAIM2, FAM246C, FGF4, FLRT3, FOXC2, FSHR, GALP, GATA4, GCNT3, GGTA1, GMCL2, GPR35, GPRC5D, GRAP, GRAPL, GRIA2, GUCY2D, H3C13, H3C2, HABP2, HBG2,
HGFAC, HIGD1C, HMX3, HTR2B, HYI, IAH1, IGFALS, IL17REL, IL19, IL6, ITGB3, ITGBL1, KCNH7, KLHL6, KLK3, LARS2, LENG9, LHX1, LHX5, LMOD3, LONRF2, LRTM3, LTB, LVRN, LY6H,
MAGEC3, MAPK14, MED1, MILR1, MMEL1, MOV10L1, MPO, MRAP, MRFAP1L2, MRLN, MRPL24, MS4A6E, MTMR12, MUC1, MUCL3, NAPSA, NFAM1, NKX1-2, NMS, NOXA1, NRGN, NT5C1B, NT5DC4, NTN5, NUDC,
NXPE1, OR10AG1, OR14A2, OR2A14, OR2A7, OR51M1, OR52E5, P2RX6, P2RY13, PABPC1L2A, PADI6, PAK4, PAX6, PCDH8, PCDHGA2, PCDHGB7, PCP2, PDK4, PHACTR3, PIK3R3, PLEKHD1, PLVAP, POLR2G, POMT2, POTEJ,
PPM1K, PPP1R27, PRDM13, PRDM16, PRR35, REP15, RGSL1, RNF227, ROBO4, ROPN1L, RPL18A, RPL36, RPS24, RTL5, SAMD11, SDSL, SERINC3, SERPINA5, SERTM2, SESN3, SFTA2, SH3GL2, SIRPB2, SLC46A3, SLC9B1,
SMIM26, SMIM40, SMPD1, SPAG8, SPAM1, SPOCK2, STRA8, STX7, STYXL2, TBC1D26, TCF7, TEKTL1, THTPA, TIFA, TLX2, TM4SF20, TMCO2, TMEM171, TMEM278, TMEM86A, TMEM94, TMPRSS7, TNFSF10, TOPAZ1, TRAF3IP3,
TRIM68, TRPC5OS, TRPM2, TSNAX, TUBA3E, TWIST1, UBE2U, USP26, VAX2, VIT, VPS72, WDR47, WNT9B, ZFAND4, ZNF234, ZNF471
